Gene list: LJP005 MCF7 24H-radicicol-0.12
Species: Homo sapiens
Database: Enrichr library LINCS L1000 Chem Pert
Set type: genes differentially expressed after treatment with a drug or compound
Resource: https://clue.io/

Up-regulated or higher (26):
PLTP, SERPINA5, RGS2, MFAP5, TXNIP, SLC2A3, WIPI1, TESC, WFDC2, ZSWIM8, CD163, STC1, PIK3R3, C1QB, SELENBP1, EMX2, COL4A5, IL1R2, FBN2, LGALS3BP, DDIT4, APOD, CAPN6, GSN, DLG5,
SFRP1

Down-regulated or lower (41):
F12, MTSS1, S100A7, ATAD2, MCM4, ZDHHC6, SPINK1, S100A8, CSTA, LOXL1, MCM6, MCM2, PBX3, GINS1, PHLDA2, FEN1, RANBP1, RRM2, SERPINB5, S100A2, KANK1, TUBA4A, BAZ1A, ANXA5, TLR4,
TUBB2A, DTL, TXNDC9, TMSB15A, POLE2, MELK, MCM10, CDCA4, KRT5, ASNS, KRT14, RFC2, PCLAF, GINS2, JAG1, EREG
